TACC2
Homo sapiens, Harmonizome dataset CM4AI KOLF21J CRISPRi Gene Perturbation Atlas

transforming, acidic coiled-coil containing protein 2. Transforming acidic coiled-coil proteins are a conserved family of centrosome- and microtubule-interacting proteins that are implicated in cancer. This gene encodes a protein that concentrates at centrosomes throughout the cell cycle. This gene lies within a chromosomal region associated with tumorigenesis. Expression of this gene is induced by erythropoietin and is thought to affect the progression of breast tumors. Several transcript variants encoding different isoforms have been found for this gene. [provided by RefSeq, Jul 2008] (NCBI Entrez Gene Database, 10579)

Set type: gene perturbation
Association: gene-gene perturbation associations by differential expression of gene A following perturbation of gene B
Measurement: gene expression by RNA-seq

Increased expression (285):
ZC3H11A, CABP4, NANOS3, NCMAP, HGF, SOX14, GLYAT, CABS1, DAPP1, NFAM1, TNFSF13, PBOV1, GPR22, SLC16A11, SPINK1, MYO7B, BTN3A2, LRRD1, HTR6, MAP3K7CL, SLC5A8, FAM167B, AKAP14, SCGN, SERPINA11,
ADAM32, CD200R1L, C11orf87, TRPV6, SH3RF2, CPLX4, TMC8, SPX, CHRNB3, SPTB, MPP4, ABCA4, HIC1, CYP4A22, DDX53, RNASE6, EBI3, MYO16, TRPC5OS, CD164L2, UBA7, RGPD4, PARP10, PSCA, C16orf86,
NUDT18, MYRF, MUC22, PTK6, OXT, ATOH8, PITX3, DRC11L, UNC93A, SAPCD1, YIPF7, AVPR1B, FKBP6, DNAAF1, PDF, SLC2A7, PROZ, TREX2, WNT16, REP15, RAG2, OTOA, SPMIP9, CIMIP2A, STRIT1,
AGA-DT, NOTCH2NLB, TENT5D, CCDC198, CCDC9B, H1-6, H2BC1, GOLGA6L7, SEPTIN14, ABO, LAMA4, ABCA8, IRF8, LTBP2, ARL5C, COXFA4L2, PTPRB, PCDHA8, ATP13A4, HBA2, SLC22A10, ANGPT4, PLVAP, TSSK3, TNFRSF19,
LRP1B, TUBA4B, FOXD4L5, PXDC1, ASIC4, S100G, GJD2, PRR4, KCNT1, SCIMP, REC114, SCRT2, TMEM235, TMPRSS11D, AMPD1, HCAR1, ZNF541, HSD17B14, AQP4, HHATL, GLOD5, CNR2, DUOX2, TDRD10, ABTB1,
SPATA3, TAF7L, NXNL1, TDRD12, SULT2B1, ETV3L, PMP2, IL17REL, CTF1, KCNK3, TSNAXIP1, ARHGAP20, NIM1K, OXGR1, EDN3, HLA-DMB, MAB21L2, POU4F1, ITGA10, ABCB1, EPHA5, AMN, SMIM17, PDCD1LG2, NTN5,
VWF, ADGRD1, C1orf105, HPCA, KLK7, IL24, MAB21L1, IRGM, CGB7, SYNPO, VWA3A, BCO1, RRH, SLC22A24, KLK15, SFRP4, KCTD16, ACSM1, DENND2D, RGR, SEZ6L, ABCA10, PIK3C2G, GCSAML, TMEM213,
PADI3, CHRM4, INPP5J, GLT6D1, UPK1A, ABCD2, IL17D, PRAM1, TMIGD3, GALNT15, LY6G6C, SLC8A3, DCST1, SPINT4, TRPM8, C10orf105, CDHR5, EPN3, LOXL4, FZD1, SULT1C3, SLCO2B1, TMEM86B, CNR1, MYO3B,
CLCN6, GMDS, ZNF133, SUSD6, CHMP2B, SPRING1, OPHN1, USP7, PDE4DIP, ADAMTS2, MALT1, ADCY2, ZNF648, PPP2R5A, SOX5, INHBA, DPH1, PRKAB1, MAK, LHFPL2, CIAPIN1, BID, TNMD, CSAG3, GSTA4,
GPR27, SLC25A14, NHLRC2, ADAM19, ADPRHL1, SLC35E4, MED13L, TM2D3, TRIM5, STRADA, SBF2, LTB4R, WSB2, NCBP2, SYCE3, VAMP1, GPATCH8, IAH1, C5orf47, ANG, GNRH1, OLFM3, NUDT4, PRDM7, PRSS51,
GGACT, FGGY, ZCWPW2, KCNIP2, CACNG4, RIPOR1, PRMT2, RPS6KC1, POGLUT3, PKN3, C9orf85, HLA-B, TSFM, RELA, PTPRA, SH3GLB1, TIMM17B, CDKL3, ULK4, USF2, KDM4D, BLOC1S1, MOB3B, KCNMB3, DISP1,
MRAS, RASSF8, CCDC144A, NOVA1, CLDN7, AK4, OCIAD2, CNIH3, EIF1AD, ELAPOR2

Decreased expression (130):
LBP DPF3 TMEM221 ELAVL3 GPR179 DNAH5 THEM6 PPP2R5B PCDHA1 PCDHA5 KLHL31 TRIM45 ZNF283 CAMK1G ST14 PDZD9 IQCC ERN2 CASP7 NPIPA2 HEPHL1 TRIM35 BMP1 FGF22 RPH3A
CFAP57 DNAJC28 SMTNL1 HPD JAML AIM2 LRRC55 MINAR1 CDH22 GSG1L SF3B5 GOLGA6L10 RNF227 ITPRIP LRRC26 MAP3K4-AS1 LEAP2 AMDHD2 RABGGTA HOGA1 RIPK4 SNORC TBC1D25 HDX UBAP1L
LEPROTL1 HSDL2 ZNF674 RAB40B C11orf58 VPS13B LPCAT3 ALDH9A1 LCTL GPR135 RFC5 TSN PIWIL4 TUFT1 FRRS1 SLC25A39 HS3ST1 SLC37A1 DFFB SFXN4 PACSIN1 RHOBTB1 LRFN2 GNAI3 SLC6A8
HIKESHI ACACB PKD1L3 KCNH6 RNASE1 DNM1 DPH6 CCDC134 ALDH7A1 STEAP1 GIPC2 PGBD2 IL6ST-DT LIMS2 STARD5 CYB5R1 MDM4 ACTL6A ALMS1 TNFRSF1A NPAS2 RAB27A ASCC2 KDM4B ABCC6
ZNF658 PVALB NEURL1 PCDHGC3 PIK3IP1 SPATA6 ZNF142 TNIP2 ZNF274 SEH1L FASTKD5 DSTN CPNE7 ZBTB25 PMPCB SSR2 SELENON ART5 POR TRDN HNRNPA1L2 TNFSF12 PREB ZNF219 PPP5C
H3-3A CIP2A PLEC PDK3 DGCR8
